Gene set: CDK3
Species: Homo sapiens
Database: Harmonizome dataset LINCS L1000 CMAP CRISPR Knockout Consensus Signatures
Description: cyclin-dependent kinase 3. This gene encodes a member of the cyclin-dependent protein kinase family. The protein promotes entry into S phase, in part by activating members of the E2F family of transcription factors. The protein also associates with cyclin C and phosphorylates the retinoblastoma 1 protein to promote exit from G0. [provided by RefSeq, Jul 2008] (NCBI Entrez Gene Database, 1018)
Link: https://ncbi.nlm.nih.gov/gene/1018
Set type: gene perturbation
Association: gene-gene associations by differential expression of gene A following perturbation of gene B
Measurement: gene expression by L1000 assay

Increased expression (250):
HSPA1A, TFPI2, GPNMB, THBS2, S100A10, GPRC5A, XIC, INHBA, MBOAT7, SLC7A5, CDKN1A, GREM1, LOXL2, OXA1L, TGFBI, MX1, CLTB, GRN, DHRS2, FN1, EVI2A, TEX10, NEAT1, CRABP1, FOSB,
SGCE, COL11A1, DDR2, GNG11, GNAS, S100A11, PLEKHM1, CXCL8, CD55, UPP1, HSPA6, LSM5, DKK1, CADM1, KCNJ16, IFIT3, MET, CRYAB, EIF5A, HSPH1, PKD1P1, PPP1R15A, HK2, PPFIBP2, PLK2,
BASP1, SC5D, SAMD9, GABARAPL1, SPINT1, IFRD2, PROM1, TRIB3, GPX1, RRAGD, ATF3, IFI6, CCNA2, SH3BGRL3, AREG, HMGCS1, RSAD2, CAPN3, PDLIM4, CSRP2, KCNJ15, TAGLN2, ADM, LAT2, PSCA,
PGGHG, TRIP6, GOLGA8H, STC1, AHR, HPRT1, PRSS3, SPOCK1, SGK1, PLPPR4, RNF128, NLRP2, SLC31A2, KRT7, CCP110, F2RL1, HMGA1, STX3, IFRD1, EGR1, PNMA2, SLC4A4, CEMIP, SLCO3A1, REG1A,
PRKAR2B, ACP5, GDF15, BAMBI, RTN2, VGLL4, AKR1B1, P2RX5, SIRPA, MFSD1, PLAAT3, ISG15, HMOX1, NPIPA1, HDGFL3, GCNT3, RGS16, IL7R, CA2, NR4A1, SOX10, BEX4, SP110, SPATS2L, EIF2S3,
RFTN1, HLA-DQA1, EZR, LPXN, ECM1, PPIF, FA2H, AKAP9, HBEGF, GADD45A, SPHK1, DDIT3, ISG20, DMTF1, IRF7, SP100, TNFRSF10B, PMEPA1, OGFRL1, FBXW7, DGKA, OSBPL2, MCM2, TCTA, PSMA7,
ALDH2, CEACAM7, TUBB2B, EDN3, HEXB, PARP12, DYNLL1, CTSD, IFIT1, IFI30, APLP2, MAFF, LPAR1, HERC6, IFI44, CTSA, MTUS1, ATP8B1, PLAU, L1CAM, ATP5F1E, FBLN2, MVP, SLC18A1, RGS1,
BHLHE41, LY96, TG, CD37, MCUR1, ATP6V1C1, ZNF160, QSOX1, NNMT, LRRFIP1, ZG16, AQP1, ZNF721, FABP4, SPATA20, RGS4, TLE4, PSAP, IRS2, MX2, KLF6, LSP1, TAC1, KLF2, ARPC1B,
GRB7, PEG10, GOLGA8A, MIR22HG, NT5C2, TMEM243, FIS1, MAL, INPP4B, PXDC1, OSBPL9, BICC1, FOXF2, TWIST1, NPEPL1, SELL, ZBTB18, LITAF, DKK3, NKX2-1, CES1, PILRB, CTSS, TMEM140, SLC7A11,
BLTP2, PPP1R16B, PADI2, FBXW12, BFAR, DDT, TIPARP, TGFA, DDX42, AK1, SWAP70, SMAGP, LPIN1, IL11, MUC2, TOR1A, KIAA0930, ANPEP, HSPB8, G0S2, SH3TC1, HOMER3, DNAJC15, ERGIC3, ZHX2

Decreased expression (248):
SELENOP, PBX1, GRIA2, WT1, ESR1, AKR1C3, BCHE, ALDH1A2, RPIA, GSTA4, SUB1, COL4A5, IGFBP2, PSMD10, MEIS1, EIF1AY, AZGP1, SLC27A2, CHKB, TSPAN7, NR2F1, SERPINE2, CLU, PTGER3, CCL20,
SPRED2, C2CD5, ARID4A, REEP1, ARHGEF3, CADPS2, PDGFC, HPGD, COL3A1, AKR1B10, KANK2, APOA1, CCND2, UGDH, EMX2, SLC39A6, SPARCL1, GJA1, RXYLT1, SMTN, IGF1, SH3BGRL, CSRP3, ELP1, HMGN5,
FGG, POLE2, RPS4Y1, ANXA6, TSEN2, NTS, TDO2, PSAT1, NELL2, PAPSS1, PCGF2, PTCH1, CCL5, NAV3, SPRY1, NUCKS1, HDAC4, PIK3R1, PEG3, CDC42EP3, RAI2, BNIP3L, HMGN4, TBC1D16, DHRS7,
AK4, LOXL1, GAS1, AKAP7, SETBP1, UBE2N, SYT1, KDM5D, ARL4A, RESF1, PLAGL2, GPC3, NCK1, SPON1, CHRDL1, HOPX, RLIG1, PLPP3, NOVA1, MAP7, SORD, PJA2, CYP1B1, ALDH3A2, ATP2B4,
SIAH2, DCUN1D4, MSX1, PPIC, GPM6A, LGR5, ENPP4, ATXN1, KCNK3, COL4A6, MGP, BIRC5, RARRES1, KLHL23, ITPRID2, ODC1, C7, GLCE, FABP1, PKP2, ITM2A, HNMT, CLGN, NEFH, SEMA4C,
PYROXD1, SLC24A3, APOD, ISOC1, EPHX2, STEAP1, NKX3-1, SFRP4, GZMA, ZNF518A, UGT2B28, PER3, ANP32E, TSPAN12, XK, PAGE4, MUC16, SCGB2A1, XCL1, HMGB3, SLC37A4, PLSCR4, CD2, CXCL9, SOX17,
APOC3, FERMT2, ARMC8, MMP10, MEIS2, GZMB, THAP12, FJX1, CETN2, WWTR1, SCGB1D2, STK26, ADGRG2, ANKRD46, GREB1, CP, SLCO1B3, ITIH2, TOM1L1, LTA4H, F8, OGFOD3, PMS1, PLSCR3, ARB2A,
SRP72, SLC26A2, DCN, FZD5, PCYOX1, USP9Y, AKR1C2, NREP, SMARCA1, TMA16, GLUL, APOA2, GBA1LP, IGFBP1, NUP133, NQO2, SLC22A3, MAP3K5, DESI1, EXTL2, ICMT, PPP3CB, TMEM14A, ITGB3BP, PEX7,
DLEU1, KIFAP3, ERBB4, SCNN1A, PLEKHF2, CDC42EP4, ALG6, GAPDH, ZSCAN31, PYCR1, COL1A2, HOXA11, CTSK, TMEM106B, PPP1CC, MAGED2, CACNB2, CDK14, MANSC1, CALML4, CREG1, TSPAN6, HS2ST1, MREG, TIPRL,
CAND1, RAP2C, KLK2, MEX3D, MEAF6, UAP1, PRKCB, RPS5, STON1, DDX3Y, NR2F2, PSPH, USP7, PDLIM3, CMTM6, PAH, APPBP2, MACROH2A2, COG2, CPM, LIPT1, PDGFRA, CAV1
